# LJP005 A549 24H-torin-2-10

Organism: Homo sapiens
Source: Enrichr library LINCS L1000 Chem Pert
Set type: genes differentially expressed after treatment with a drug or compound
Resource: https://clue.io/

Up-regulated or higher (170):
ABCA5, ABCC3, AMIGO2, ANXA4, AP3D1, ATF4, BEX1, BIK, BRD2, BTG1, C3, CAMLG, CBLB, CCL18, CCL4, CCN5, CCNB1IP1, CCNG2, CCNL1, CCNL2, CD36, CDC16, CDKN1C, CGA, CHI3L1,
CHKB, CHRDL1, CPD, CRIP1, CROCCP2, CSNK2A2, CTTN, CUL7, CXCL13, CYBB, CYP1B1, DALRD3, DDIT3, DDX17, DEPP1, DNAJB2, DOCK9, DUSP1, DUSP4, EIF3L, EIF4B, ELOVL4, EPAS1, F13A1, FAM149B1,
FAM50A, FOSB, FOXO1, FOXO4, GAB2, GLS, GOLGA8A, GOLGA8B, GPATCH8, GSE1, GTF2IRD1, HBP1, HEBP1, HMG20B, HOOK2, HSD11B1, HSD17B11, HTATIP2, IGBP1, IRS2, ITGA10, ITGAM, ITPR3, KCNN4, KDM3A,
KHDRBS1, KLF6, KYNU, LAMA3, LAMB3, LDLR, LETMD1, LGALS3, LOC399491, LOX, MAF, MAFF, MAGEA3, MET, MFAP5, MGAT4B, MNT, MTMR11, MXI1, MYRF, MZF1, N4BP2L1, N4BP2L2, NCK1, NMRK1,
NOP53, NPC1, NPIPA1, NR2C1, OFD1, OPTN, P2RX4, PARP6, PGLS, PHYH, PIGG, PIK3IP1, PILRB, PKD1P1, PLA2G15, PNRC1, POLR1D, PPP1R15A, PRKRIP1, PSAP, PSEN1, PTPRO, RAB9A, RARRES1, RBKS,
RELB, RPL28, RPL4, RSRP1, RUFY3, SAT1, SDC4, SEMA3C, SET, SIDT2, SLC16A5, SLC16A6, SLC2A6, SLC6A15, SNAP25, SNHG32, SPATA20, SPON1, SRSF6, SRSF7, STX1A, STXBP2, SULT1A1, SULT1A2, SYNGR3,
TAF1D, TARBP1, TEX10, THBS3, TIMP3, TNFAIP2, TPP1, TSC22D3, TXNIP, UAP1L1, UCKL1, UPF3A, VAT1, VDAC1, VNN1, WASHC4, WDR45, WNK1, ZNF91, ZSWIM8

Down-regulated or lower (166):
ABCD3, ACAT2, AGPAT5, ANP32E, APOBEC3B, ARHGDIB, ASF1A, ASF1B, ASPM, ATAD2, ATP5MC1, AURKA, AURKB, BCHE, BIRC5, BRCA1, BUB1, CA2, CALD1, CALML3, CCN2, CCNA2, CCNB2, CCND1, CCND2,
CCND3, CDC20, CDC25A, CDC45, CDC6, CDCA3, CDK1, CDKN3, CENPA, CENPN, CENPU, CEP55, CHEK1, COL13A1, COL4A5, COL5A1, DHFR, DKK1, DLGAP5, DSCC1, DTL, E2F8, ECT2, EIF4E, EIF4EBP1,
EIF5A, EMP2, EPB41L2, EXO1, FABP5, FANCI, FBXO5, FEN1, FKBP14, G3BP1, GCLM, GEMIN2, GINS1, GINS2, GINS3, GPX2, HAT1, HBB, HMGB2, HMMR, HNRNPA3, ID3, IGFBP2, IGFBP5, IGL,
KIF11, KIF14, KIF18B, KIF20A, KIF23, KIF4A, KRT13, KRT4, LBR, LEF1, LMNB1, MAD2L1, MAL, MBNL1, MCAM, MCM10, MCM3, MELK, MKI67, MLLT11, MRPL35, MYBL1, MYBL2, MYCBP, NCAPG,
NCAPH, NDC80, NDRG2, NEIL3, NEK2, NES, NR2F2, NREP, OIP5, ORC6, PBK, PCLAF, PDE4B, PDIA4, PGAM1, PHGDH, PITX1, PLAC8, PLK4, POLE2, POLR3K, PPP1R3C, PRPS1, RAD51AP1, RAD51C,
RAD54B, RBP1, RFC3, RFC5, RPA3, RRM1, RRM2, SACS, SDC1, SDF2L1, SEC22B, SGK1, SHCBP1, SKA1, SKP2, SMC2, SNRNP25, SPARC, SPC25, SPRR1A, SPRR3, SRGN, SUV39H1, TFDP1, TIPIN,
TK1, TMEM123, TMEM97, TMPO, TMX1, TOP2A, TRIP13, TSPAN13, TUBG1, UBE2C, UQCR10, USP1, VRK1, WDHD1, WT1, ZWINT
